# CPC014 A549 24H-BRD-K97764662-10.0

Organism: Homo sapiens
Source: Enrichr library LINCS L1000 Chem Pert
Set type: genes differentially expressed after treatment with a drug or compound
Resource: https://clue.io/

Up-regulated or higher (61):
- ABL1 (ABL proto-oncogene 1, non-receptor tyrosine kinase)
- ADH5 (alcohol dehydrogenase 5 (class III), chi polypeptide)
- APBA1 (amyloid beta precursor protein binding family A member 1)
- ARID4B (AT-rich interaction domain 4B)
- ASB4 (ankyrin repeat and SOCS box containing 4)
- ATRAID (all-trans retinoic acid induced differentiation factor)
- C11orf71 (chromosome 11 open reading frame 71)
- C1orf35 (chromosome 1 open reading frame 35)
- CBFA2T2 (CBFA2/RUNX1 partner transcriptional co-repressor 2)
- CCDC59 (coiled-coil domain containing 59)
- CCL17 (C-C motif chemokine ligand 17)
- CD44 (CD44 molecule (IN blood group))
- CFAP45 (cilia and flagella associated protein 45)
- CHRDL1 (chordin like 1)
- CLDN15 (claudin 15)
- CREBBP (CREB binding lysine acetyltransferase)
- DEFB1 (defensin beta 1)
- DLD (dihydrolipoamide dehydrogenase)
- DNM1L (dynamin 1L)
- DSG2 (desmoglein 2)
- EDEM1 (ER degradation enhancing alpha-mannosidase like protein 1)
- EHD2 (EH domain containing 2)
- ELP4 (elongator acetyltransferase complex subunit 4)
- EP400 (E1A binding protein p400)
- EPS15 (epidermal growth factor receptor pathway substrate 15)
- EXT1 (exostosin glycosyltransferase 1)
- FOXC2 (forkhead box C2)
- FRS2 (fibroblast growth factor receptor substrate 2)
- FRZB (frizzled related protein)
- GRID2 (glutamate ionotropic receptor delta type subunit 2)
- HAT1 (histone acetyltransferase 1)
- HESX1 (HESX homeobox 1)
- HINT1 (histidine triad nucleotide binding protein 1)
- HUS1 (HUS1 checkpoint clamp component)
- ITCH (itchy E3 ubiquitin protein ligase)
- ITGB5 (integrin subunit beta 5)
- MALT1 (MALT1 paracaspase)
- MMP1 (matrix metallopeptidase 1)
- NOTCH1 (notch receptor 1)
- NPEPL1 (aminopeptidase like 1)
- NPHP4 (nephrocystin 4)
- NPRL3 (NPR3 like, GATOR1 complex subunit)
- NRXN2 (neurexin 2)
- PCNX4 (pecanex 4)
- PKLR (pyruvate kinase L/R)
- PRAF2 (PRA1 domain family member 2)
- PRCP (prolylcarboxypeptidase)
- REEP4 (receptor accessory protein 4)
- RPA1 (replication protein A1)
- RREB1 (ras responsive element binding protein 1)
- SCYL3 (SCY1 like pseudokinase 3)
- SLC25A46 (solute carrier family 25 member 46)
- SMAD3 (SMAD family member 3)
- SNCA (synuclein alpha)
- TACC2 (transforming acidic coiled-coil containing protein 2)
- TANC2 (tetratricopeptide repeat, ankyrin repeat and coiled-coil containing 2)
- TM4SF1 (transmembrane 4 L six family member 1)
- TRIM13 (tripartite motif containing 13)
- UBR7 (ubiquitin protein ligase E3 component n-recognin 7)
- WNT7A (Wnt family member 7A)
- WSB2 (WD repeat and SOCS box containing 2)

Down-regulated or lower (69):
- ADCK2 (aarF domain containing kinase 2)
- AFP (alpha fetoprotein)
- AGRN (agrin)
- AMPD1 (adenosine monophosphate deaminase 1)
- AMPD2 (adenosine monophosphate deaminase 2)
- ANK2 (ankyrin 2)
- ANKRA2 (ankyrin repeat family A member 2)
- APMAP (adipocyte plasma membrane associated protein)
- AQP1 (aquaporin 1 (Colton blood group))
- ARMC9 (armadillo repeat containing 9)
- ARPC4 (actin related protein 2/3 complex subunit 4)
- ATF7IP (activating transcription factor 7 interacting protein)
- ATP2C1 (ATPase secretory pathway Ca2+ transporting 1)
- ATP6V0A1 (ATPase H+ transporting V0 subunit a1)
- AURKA (aurora kinase A)
- BTC (betacellulin)
- CCNC (cyclin C)
- CDC14B (cell division cycle 14B)
- CDKN1A (cyclin dependent kinase inhibitor 1A)
- CDKN2A (cyclin dependent kinase inhibitor 2A)
- CEP135 (centrosomal protein 135)
- CHD3 (chromodomain helicase DNA binding protein 3)
- CHRNB1 (cholinergic receptor nicotinic beta 1 subunit)
- CIB2 (calcium and integrin binding family member 2)
- CLDN7 (claudin 7)
- COX7C (cytochrome c oxidase subunit 7C)
- CPS1 (carbamoyl-phosphate synthase 1)
- CPS1-IT1 (CPS1 intronic transcript 1)
- DNAJC4 (DnaJ heat shock protein family (Hsp40) member C4)
- DOCK2 (dedicator of cytokinesis 2)
- DPYD (dihydropyrimidine dehydrogenase)
- DRD1 (dopamine receptor D1)
- DSP (desmoplakin)
- DTNB (dystrobrevin beta)
- ECPAS (Ecm29 proteasome adaptor and scaffold)
- EI24 (EI24 autophagy associated transmembrane protein)
- ELK4 (ETS transcription factor ELK4)
- ENPP1 (ectonucleotide pyrophosphatase/phosphodiesterase 1)
- ESS2 (ess-2 spliceosome associated protein)
- FAM120A (family with sequence similarity 120 member A)
- FAM149B1 (family with sequence similarity 149 member B1)
- FAM184A (family with sequence similarity 184 member A)
- FGFR3 (fibroblast growth factor receptor 3)
- FKBP1A (FKBP prolyl isomerase 1A)
- GOLGB1 (golgin B1)
- HADHA (hydroxyacyl-CoA dehydrogenase trifunctional multienzyme complex subunit alpha)
- HEMK1 (HemK methyltransferase 1, mitochondrial release factors N(5)-glutamine)
- HHEX (hematopoietically expressed homeobox)
- HLA-DRA (major histocompatibility complex, class II, DR alpha)
- IMPDH1 (inosine monophosphate dehydrogenase 1)
- ITFG2 (integrin alpha FG-GAP repeat containing 2)
- KAZALD1 (Kazal type serine peptidase inhibitor domain 1)
- KIAA0319L (KIAA0319 like)
- LAMA3 (laminin subunit alpha 3)
- MAP4K4 (mitogen-activated protein kinase kinase kinase kinase 4)
- MAPK13 (mitogen-activated protein kinase 13)
- NRCAM (neuronal cell adhesion molecule)
- NRIP2 (nuclear receptor interacting protein 2)
- NRIP3 (nuclear receptor interacting protein 3)
- PSMC6 (proteasome 26S subunit, ATPase 6)
- SH3BP5 (SH3 domain binding protein 5)
- SLC35F2 (solute carrier family 35 member F2)
- SMG7-AS1 (SMG7 antisense RNA 1)
- ST6GALNAC2 (ST6 N-acetylgalactosaminide alpha-2,6-sialyltransferase 2)
- TMEM230 (transmembrane protein 230)
- ZSCAN18 (zinc finger and SCAN domain containing 18)
- ZSCAN2 (zinc finger and SCAN domain containing 2)
- ZSCAN5A (zinc finger and SCAN domain containing 5A)
- ZSWIM1 (zinc finger SWIM-type containing 1)
